Gene set: A549 CYCLOCYTIDINE HCL 10NM 24H
Species: Homo sapiens
Database: Enrichr library Sciplex Drug Perturbation Signatures 2025
Set type: genes differentially expressed after treatment with a drug or compound
Resource: https://jaspar.elixir.no/

Up-regulated or higher (500):
ABCC4, ABL2, ACAP2, ACBD6, ACTG1, ACTR2, ADAR, AFAP1, AGFG1, AGPS, AHNAK2, AK1, AKR1C2, AKR1C3, ALDH1A1, ALDH3A1, ALDH3B1, ANKMY2, ANKRD11, ANKRD17, ANKRD26, ANKRD52, ANLN, ANXA1, AP1S3,
AP3B1, APBA2, APLP1, ARHGAP11B, ARHGAP18, ARHGAP35, ARID1A, ARID4B, ARL4C, ARPP19, ARTN, ASAP1, ASPM, ATG10, ATG7, ATL3, ATP2B1, ATP8B1, ATXN10, ATXN7L3, B4GALT4, BAZ1A, BAZ1B, BBX, BCAR3,
BICD1, BIRC6, BLTP3B, BRCA1, BRIP1, BTG1, C2CD2, CADM1, CADPS2, CALM1, CANX, CAP1, CASK, CAVIN1, CCAR1, CCDC18, CCND3, CCNT2, CCSER2, CCT2, CCT3, CDC27, CDC42BPA, CDK5RAP2, CDK6,
CEBPZ, CENPE, CENPF, CENPO, CENPP, CEP128, CEP135, CEP152, CEP55, CEP57, CERK, CERS6, CERT1, CHAF1A, CHD3, CLASP1, CLIP1, CLN6, CLNS1A, CLPTM1L, CNIH1, COG4, CPA6, CRY1, CSGALNACT1,
CTBP2, CTNNB1, CUL1, CUL3, CUL5, DBF4B, DCBLD2, DCTN1, DDX55, DEK, DENND5B, DHDDS, DHX15, DHX9, DIAPH3, DIDO1, DLG1, DLGAP3, DMWD, DNAJC5, DNAJC9, DNM1, DOCK10, DPYSL2, DSCAM,
DSPP, DTNB, E2F6, EIF2S3, EIF3A, EIF3M, EIF4B, EIF4G1, EIF5AL1, ELF2, ELL2, ELP4, ENO1, EPB41L1, EPS8, EVPL, EXOC4, EYA4, FADS2, FAM193A, FANCA, FANCI, FANCL, FBXO11, FBXO17,
FGFR1, FLNA, FLNB, FMNL2, FRMD5, FRS2, FTH1, FTL, FUCA2, G2E3, GALNT14, GART, GATAD2B, GDI2, GFOD2, GIPC1, GKAP1, GMCL1, GNPDA1, GOLGB1, GOLIM4, GPX2, GTF2F2, GTF2IRD1, GTF3C1,
GTF3C5, GTSE1, H2AZ1, HACD3, HADHB, HCFC1, HDGF, HDLBP, HELLS, HERC1, HIVEP1, HMGB1, HNRNPA2B1, HNRNPC, HNRNPK, HNRNPU, HNRNPUL1, HSP90AA1, HSP90AB1, HSP90B1, HSPA4, HSPA9, HSPD1, HSPH1, HUWE1,
IFT172, IGF1R, IPMK, IPO7, IQGAP3, ITGB5, KANK1, KAT6A, KATNBL1, KCTD1, KDM2B, KDM6A, KIF18B, KIF2C, KIF5B, KMT5B, KNL1, KNTC1, KPNB1, KRT19, KRT8, KRT81, KSR1, KTN1, KYNU,
LACTB2, LAMC1, LARP4B, LCOR, LDAH, LIN54, LONRF2, LRIF1, LRIG1, LRRK2, LSM14A, MAGI3, MAN2A1, MAP7, MAST2, MATN2, MCM7, MDM2, MED13L, MEGF9, MELK, METTL8, MKI67, MLLT3, MORC4,
MPG, MPHOSPH9, MPP3, MRPL45, MRPS35, MTCL1, MTF2, MTPN, MTUS1, MTX2, MUSK, MYEOV, MYO10, MYO1E, MYO5C, MYOF, NASP, NAT8, NBAS, NCAPD2, NCAPG2, NCAPH, NEDD4L, NF1, NIN,
NMRAL1, NOLC1, NPAS2, NQO1, NRP1, NSD1, NSFL1C, NSRP1, NUB1, NUCKS1, NUP153, NUP93, NUSAP1, ORC5, P4HB, PACS1, PAICS, PALS1, PBX1, PCDHB16, PCLAF, PCM1, PCNX1, PDCD11, PDE1C,
PDE4D, PDE8A, PDIA6, PFKP, PHF14, PHF20, PHGDH, PHIP, PICALM, PIP4K2A, PLD5, POC1B, POLE2, POLR1B, POLR2L, POLR3F, PPIP5K2, PPM1G, PPP1CB, PPP1R9A, PPP2R5E, PPP3CA, PRELID1, PRIM2, PRKCA,
PRKDC, PRMT3, PROSER3, PRP4K, PRPF38B, PRPF40A, PRR11, PRRC2B, PRRC2C, PSMB7, PSMD1, PSMD14, PSME4, PTEN, PTPN4, PTPRJ, PTPRM, PUDP, RAB10, RAB14, RAB15, RAB33B, RABGAP1L, RAD18, RALGAPA2,
RALY, RASAL2, RASSF3, RBL1, RBM33, RCOR1, RCOR3, RDX, REEP3, REV3L, RGS3, RNF216, RNF24, RPAIN, RPL13A, RPL18, RPL37A, RPLP1, RPLP2, RPS17, RPS2, RRM1, RRM2, RRP36, RRP7A,
RSL24D1, RTN4RL2, RTTN, RUNX1, RYBP, S100A6, SATB2, SBNO1, SDC1, SDCCAG8, SDHA, SEC23IP, SFPQ, SFT2D2, SGPP1, SHCBP1, SHMT1, SLC23A1, SLC25A13, SLC25A37, SLC35F3, SLC4A7, SLC7A5, SLC7A7, SLC9A2,
SLIT3, SLX4IP, SMC1A, SMC3, SMC4, SMYD4, SNAP25, SNRPA, SNRPB, SNX4, SOCS5, SPATS2, SPC25, SPIDR, SPTBN1, SQLE, SRMS, SRRM1, SRRM2, STAG2, STARD13, STARD3, STIL, STK32B, STN1,
SUGP2, SUMF2, SUMO1, SUPT5H, SUZ12, SYT1, TAF15, TANGO6, TARBP1, TAX1BP1, TBL1XR1, TBX18, TCP1, TDRP, TEAD1, TEAD4, TET2, TFRC, TGFBR2, THADA, TK1, TMCC1, TMEM51, TMPO, TOP2A,
TPM3, TPX2, TRA2A, TRAP1, TRIM66, TRIP12, TRRAP, TTLL10, TUBA1B, TUBB, TUBB4B, TXLNG, TXN2, UBB, UBE2S, UBR3, UBTF, UCHL1, USP14, USP37, USP47, USP48, USP9X, VGLL3, VKORC1,
VKORC1L1, VPS13A, VPS72, VSIG10, WAPL, WASL, WDR43, WDR62, WWC1, XPO1, XPO4, XRCC2, YIF1B, ZCCHC17, ZDHHC20, ZFR, ZGRF1, ZMYND11, ZNF217, ZNF281, ZNF638, ZNF721, ZNF827, ZRANB3, ZSWIM6

Down-regulated or lower (498):
ABCC3, ABHD18, ABI2, ACACA, ACTN4, ACYP2, ADAM17, AFF1, AFF4, AGR2, AK3, AKAP1, AKAP10, AKAP13, AKT3, ALG8, ALS2, ANK3, ANKRD44, ANXA4, AOPEP, AP1G1, APBB2, APP, APPBP2,
ARF4, ARHGAP10, ARHGAP12, ARHGAP26, ARHGAP32, ARHGEF28, ARL15, ARL8B, ARSD, ASH1L, ATE1, ATP1B3, ATP2A2, ATRN, ATXN2, AURKA, AUTS2, BAG1, BAZ2A, BAZ2B, BCAS3, BCL2L1, BCLAF3, BFAR, BICC1,
BICDL1, BLVRB, BMPR1B, BNIP2, BPTF, BRD10, BRD4, BTBD7, BTBD9, C1RL, CA12, CAAP1, CACNA1D, CACNA2D1, CACNG8, CAPNS1, CASC3, CCDC91, CCNI, CCNYL1, CD151, CD63, CDC42SE2, CDK12, CDK17,
CDS2, CDYL, CEP170, CHCHD2, CHD4, CHFR, CHST11, CKAP4, CLASRP, CLIC4, CLINT1, CLIP2, CLTC, CMTM8, CNKSR3, CNOT11, CNTN1, CNTNAP3B, COG7, COL4A5, CP, CPPED1, CREM, CST1, CTSA,
CTSD, CTSL, CUX1, CYFIP1, CYP24A1, CYP2S1, CYSTM1, DAPK1, DDX42, DENND1A, DENND4A, DGKD, DHX36, DIAPH2, DIS3L, DLGAP4, DNAAF9, DNAH14, DNAJC1, DNAJC7, DOCK1, DOCK5, DOCK8, DPP8, DPY19L1,
DROSHA, ECH1, EEF1D, EHBP1, EIF1, ENOSF1, EPB41L4A, EPHX1, ERC2, ERMP1, EXOC2, EXOC6, EXOC6B, EZR, FAM107B, FAM13B, FAM171A1, FAR1, FASTKD1, FBH1, FBXL17, FBXL20, FBXW11, FCGBP, FGA,
FGD6, FGG, FILIP1, FLVCR1, FMN1, FN1, FNBP4, FNDC3A, FNDC3B, FOSL1, FOXK1, FRY, GAPDH, GBE1, GCLC, GCLM, GFPT1, GGNBP2, GLDC, GLIS3, GLS2, GNB5, GNS, GOLM2, GPCPD1,
GPR135, GPRC5A, GPRIN3, GRB14, GSE1, GSPT1, H3-3B, HDAC8, HECTD4, HIF1A, HNRNPD, HNRNPL, HSPA5, HSPA8, IGF2BP2, IGF2BP3, IGFBP3, IGSF1, IMMP2L, INTS2, IQGAP2, IRS2, ITGA3, JMJD1C, JPT1,
KATNIP, KDM3B, KDM4B, KDM5A, KDM5B, KHDC4, KIAA0232, KIAA0319, KIAA1191, KIF13B, KIF1B, KIFC3, KLF13, KMT2C, KRT18, LDLRAD3, LDLRAD4, LGR4, LITAF, LLGL2, LMAN2, LMNA, LMTK2, LPGAT1, LPIN1,
LPP, LRPAP1, LRRC58, LUC7L3, LYN, MACF1, MACROD2, MAD1L1, MAGI2, MAPK1, MAPK8, MARCHF7, MARK2, MARK3, MAU2, MCU, MED13, METAP1D, METAP2, MFHAS1, MGLL, MKLN1, MLPH, MOSMO, MPRIP,
MRPS11, MRTFA, MSH3, MTDH, MTHFD1L, MUC5AC, MYO1D, MZF1, NAA50, NAMPT, NANS, NAP1L1, NAP1L4, NBEA, NCEH1, NCOA1, NCOR1, NDE1, NECTIN2, NEDD4, NEK7, NFAT5, NFIA, NFIB, NKTR,
NLN, NR1D2, NR2C2, NR3C1, NRAS, NRG1, NSD3, NT5C2, NT5C3A, NT5DC1, NTN4, NUP88, NUP98, OPHN1, P3H2, P3H4, PAFAH1B1, PALLD, PAPOLA, PAPSS2, PARD3, PARD3B, PARP4, PATJ, PAWR,
PCCA, PCDH9, PCED1B, PDCD4, PDLIM5, PECR, PHB2, PHF21A, PHKB, PHTF1, PHYKPL, PITPNA, PKM, PKP4, PLA2G4A, PLAUR, PLCB1, PLCB4, PLD3, PLPP1, PMEPA1, PON2, PPA2, PPARG, PPIG,
PPP2CB, PRKAA2, PRKCSH, PROS1, PSMB3, PSME3IP1, PTCD3, PTK2, PTP4A2, PTPN13, PTPRA, PTPRK, PUM1, PUM2, R3HDM2, RAB11FIP1, RAB1A, RAB3GAP1, RAB7A, RABEP1, RACK1, RAI1, RAP1B, RAPH1, RASA2,
RBM39, RBM6, RFX2, RFX7, RGS17, RHOF, RHPN2, RIOK3, RIPK1, RNF115, RNF13, RNF145, RNF19A, RORA, RPH3AL, RPL21, RPL27, RPL29, RPL30, RPLP0, RPN2, RPRD2, RPS11, RPS16, RPS19,
RPS21, RPS6KA3, RRAS2, SAMD4A, SAP130, SBF2, SCD, SCFD1, SEC24D, SEC63, SECISBP2, SEPTIN9, SERF2, SERINC5, SERPINE1, SETBP1, SH3RF1, SIK3, SIPA1L3, SKIL, SLC12A2, SLC17A5, SLC20A2, SLC22A3, SLC27A2,
SLC2A13, SLC6A6, SLC7A11, SLC7A6, SLTM, SMIM14, SMURF2, SNX17, SPAG9, SPICE1, SPINT2, SPTLC2, SQSTM1, SRP68, SRSF4, ST6GAL2, STAT5B, STAT6, STT3B, STXBP4, STYXL1, SUMF1, TACC2, TALDO1, TANC2,
TANK, TAOK1, TASP1, TBC1D5, TBC1D8, TCP11L1, TFCP2, TFPI, THOC2, THRB, THSD7A, TKT, TLE5, TLK2, TMBIM6, TMC5, TMED9, TMEM120B, TMEM131, TMEM230, TMOD3, TMTC2, TNPO3, TNRC6A, TNRC6B,
TOGARAM1, TPT1, TRAM1, TRAPPC11, TRAPPC9, TRIO, TRPC1, TRPC4AP, TRUB2, TSPAN14, TSPAN4, TTC17, TTC7A, TUG1, UBE2D2, UBE2E3, UBE2K, UBE2R2, UBL4A, UBXN2A, ULK2, UNC13A, UPF3B, USP34, USP36,
VMP1, VPS13B, VPS54, VTA1, WDR44, WDR72, WIPF1, WWOX, WWP1, YAP1, YBX3, YIPF5, YWHAZ, YY1, ZBTB20, ZCCHC10, ZCCHC7, ZFAND6, ZMYM2, ZNF235, ZNF346, ZNF496, ZNF532
